# BRD-A68281735_-666_HEPG2_6.0_h_10.0_um

Organism: Homo sapiens
Source: Harmonizome dataset LINCS L1000 CMAP Signatures of Differentially Expressed Genes for Small Molecules
Set type: small molecule perturbation
Association: gene-small molecule associations by differential expression of gene following small molecule perturbation
Measurement: gene expression by L1000 assay

Increased expression (50):
1060P11.3 ABCC4 AKR1C3 ALDH1A1 ANXA3 ATP8A1 BMP2K BST2 CD99 CHN1 COL11A1 CRISP3 CSF2RB CYP1B1 CYTH1 DAPK1 DMXL2 DRAM1 FABP4 FABP6 GLS GSTP1 HEG1 HEPH HERC5
HLA-DQA1 IFI16 IGF1R IKZF1 ITK KAZN KDM5D LEPR LY96 NPC2 NQO1 NQO2 PLAC8 RAP1GAP S100A12 SAMSN1 SDC2 SERPINE2 SOCS1 TFEC TFPI THY1 TLR4 TNFAIP8 TUSC3

Decreased expression (62):
- AHNAK2 (AHNAK nucleoprotein 2)
- AQP3 (aquaporin 3 (Gill blood group))
- AUTS2 (activator of transcription and developmental regulator AUTS2)
- AZGP1 (alpha-2-glycoprotein 1, zinc-binding)
- BIK (BCL2 interacting killer)
- C6orf62 (chromosome 6 open reading frame 62)
- CAMK2N1 (calcium/calmodulin dependent protein kinase II inhibitor 1)
- CCL20 (C-C motif chemokine ligand 20)
- CD24 (CD24 molecule)
- CHI3L1 (chitinase 3 like 1)
- CLDN3 (claudin 3)
- CP (ceruloplasmin)
- CPE (carboxypeptidase E)
- CXADR (CXADR cell adhesion molecule)
- DKK3 (dickkopf Wnt signaling pathway inhibitor 3)
- EPB41L4B (erythrocyte membrane protein band 4.1 like 4B)
- EPCAM (epithelial cell adhesion molecule)
- FABP7 (fatty acid binding protein 7)
- FOSB (FosB proto-oncogene, AP-1 transcription factor subunit)
- FOXG1 (forkhead box G1)
- FRZB (frizzled related protein)
- GLUL (glutamate-ammonia ligase)
- GPM6B (glycoprotein M6B)
- GPR37 (G protein-coupled receptor 37)
- GRIA2 (glutamate ionotropic receptor AMPA type subunit 2)
- HP (haptoglobin)
- INSM1 (INSM transcriptional repressor 1)
- KCNMA1 (potassium calcium-activated channel subfamily M alpha 1)
- KIF1A (kinesin family member 1A)
- KLF4 (KLF transcription factor 4)
- KRT19 (keratin 19)
- LPP (LIM domain containing preferred translocation partner in lipoma)
- MAT2A (methionine adenosyltransferase 2A)
- MYO1B (myosin IB)
- NCBP2 (nuclear cap binding protein subunit 2)
- NRN1 (neuritin 1)
- PCSK1 (proprotein convertase subtilisin/kexin type 1)
- PLAU (plasminogen activator, urokinase)
- PRKAR1A (protein kinase cAMP-dependent type I regulatory subunit alpha)
- PSMD2 (proteasome 26S subunit ubiquitin receptor, non-ATPase 2)
- RBP4 (retinol binding protein 4)
- RNF167 (ring finger protein 167)
- S100A2 (S100 calcium binding protein A2)
- SCNN1A (sodium channel epithelial 1 subunit alpha)
- SERPINA1 (serpin family A member 1)
- SERPINA3 (serpin family A member 3)
- SLC16A3 (solute carrier family 16 member 3)
- SLC39A8 (solute carrier family 39 member 8)
- SORBS1 (sorbin and SH3 domain containing 1)
- SST (somatostatin)
- STEAP1 (STEAP family member 1)
- STX1A (syntaxin 1A)
- TACSTD2 (tumor associated calcium signal transducer 2)
- TF (transferrin)
- TFPI2 (tissue factor pathway inhibitor 2)
- TGFBR2 (transforming growth factor beta receptor 2)
- TLE1 (TLE family member 1, transcriptional corepressor)
- YWHAE (tyrosine 3-monooxygenase/tryptophan 5-monooxygenase activation protein epsilon)
- ZNF544 (zinc finger protein 544)
- ZNF586 (zinc finger protein 586)
- ZNF91 (zinc finger protein 91)
- ZSCAN18 (zinc finger and SCAN domain containing 18)
